# Speculated carotenoid influence snps metabolism, PMC5516247 (Table4)

Organism: Homo sapiens
Source: Enrichr library Table Mining of CRISPR Studies
Set type: hits from tables of published CRISPR screens

Genes (35):
- MC4R (melanocortin 4 receptor)
- MTTP (microsomal triglyceride transfer protein)
- ABCA1 (ATP binding cassette subfamily A member 1)
- PNLIP (pancreatic lipase)
- LIPC (lipase C, hepatic type)
- APOE (apolipoprotein E)
- APOA1 (apolipoprotein A1)
- APOA4 (apolipoprotein A4)
- SLC27A6 (solute carrier family 27 member 6)
- COBLL1 (cordon-bleu WH2 repeat protein like 1)
- RPE65 (retinoid isomerohydrolase RPE65)
- IRS1 (insulin receptor substrate 1)
- CYP26B1 (cytochrome P450 family 26 subfamily B member 1)
- CXCL8 (C-X-C motif chemokine ligand 8)
- BCO2 (beta-carotene oxygenase 2)
- BCO1 (beta-carotene oxygenase 1)
- GSTP1 (glutathione S-transferase pi 1)
- SETD7 (SET domain containing 7, histone lysine methyltransferase)
- ABCG5 (ATP binding cassette subfamily G member 5)
- PKD1L2 (polycystin 1 like 2 (gene/pseudogene))
- LIPF (lipase F, gastric type)
- ABCB1 (ATP binding cassette subfamily B member 1)
- CETP (cholesteryl ester transfer protein)
- TCF7L2 (transcription factor 7 like 2)
- STARD3 (StAR related lipid transfer domain containing 3)
- SOD2 (superoxide dismutase 2)
- APOB (apolipoprotein B)
- LDLR (low density lipoprotein receptor)
- ABCG2 (ATP binding cassette subfamily G member 2 (JR blood group))
- ABCG8 (ATP binding cassette subfamily G member 8)
- NPC1L1 (NPC1 like intracellular cholesterol transporter 1)
- CLPS (colipase)
- ELOVL2 (ELOVL fatty acid elongase 2)
- INSIG2 (insulin induced gene 2)
- LPL (lipoprotein lipase)

Study: PMC5516247
